Organism: Homo sapiens
Source: Enrichr library LINCS L1000 Chem Pert
Set type: genes differentially expressed after treatment with a drug or compound
Resource: https://clue.io/

Up-regulated or higher (91):
- ARF6 (ARF GTPase 6)
- POLR1HASP (POLR1H antisense, pseudogene)
- ITGA6 (integrin subunit alpha 6)
- CENPC (centromere protein C)
- CREBL2 (cAMP responsive element binding protein like 2)
- GYG2 (glycogenin 2)
- PAX4 (paired box 4)
- GABRG2 (gamma-aminobutyric acid type A receptor subunit gamma2)
- C2CD5 (C2 calcium dependent domain containing 5)
- PLCE1 (phospholipase C epsilon 1)
- TJAP1 (tight junction associated protein 1)
- IGHM (immunoglobulin heavy constant mu)
- TRIM13 (tripartite motif containing 13)
- DRD2 (dopamine receptor D2)
- HSPH1 (heat shock protein family H (Hsp110) member 1)
- ARHGAP12 (Rho GTPase activating protein 12)
- ALDOB (aldolase, fructose-bisphosphate B)
- ZNRF4 (zinc and ring finger 4)
- HERC6 (HECT and RLD domain containing E3 ubiquitin protein ligase family member 6)
- FOXC2 (forkhead box C2)
- ADH5 (alcohol dehydrogenase 5 (class III), chi polypeptide)
- UBQLN2 (ubiquilin 2)
- NCK1 (NCK adaptor protein 1)
- ZNF839 (zinc finger protein 839)
- CCL25 (C-C motif chemokine ligand 25)
- C11ORF48
- MELK (maternal embryonic leucine zipper kinase)
- INF2 (inverted formin 2)
- RNF34 (ring finger protein 34)
- FNBP1 (formin binding protein 1)
- HSP90B1 (heat shock protein 90 beta family member 1)
- RITA1 (RBPJ interacting and tubulin associated 1)
- TCP10L (t-complex 10 like)
- ARSL (arylsulfatase L)
- MBNL1 (muscleblind like splicing regulator 1)
- CCL17 (C-C motif chemokine ligand 17)
- CAPRIN1 (cell cycle associated protein 1)
- DNMT1 (DNA methyltransferase 1)
- ITGA5 (integrin subunit alpha 5)
- LAP3 (leucine aminopeptidase 3)
- ART3 (ADP-ribosyltransferase 3 (inactive))
- CDH3 (cadherin 3)
- DVL1 (dishevelled segment polarity protein 1)
- PCLAF (PCNA clamp associated factor)
- CEP76 (centrosomal protein 76)
- ZP2 (zona pellucida glycoprotein 2)
- CDHR1 (cadherin related family member 1)
- MIA2 (MIA SH3 domain ER export factor 2)
- MVB12B (multivesicular body subunit 12B)
- EPOR (erythropoietin receptor)
- ERLIN1 (ER lipid raft associated 1)
- PRPF4 (pre-mRNA splicing tri-snRNP complex factor PRPF4)
- ENSA (endosulfine alpha)
- AQP1 (aquaporin 1 (Colton blood group))
- CEP68 (centrosomal protein 68)
- LDLRAP1 (low density lipoprotein receptor adaptor protein 1)
- UBR7 (ubiquitin protein ligase E3 component n-recognin 7)
- UBE2C (ubiquitin conjugating enzyme E2 C)
- HNF4G (hepatocyte nuclear factor 4 gamma)
- SLC25A13 (solute carrier family 25 member 13)
- GRID2 (glutamate ionotropic receptor delta type subunit 2)
- DDX28 (DEAD-box helicase 28)
- STX1A (syntaxin 1A)
- SLC27A3 (solute carrier family 27 member 3)
- ANXA2P1 (annexin A2 pseudogene 1)
- CCDC86 (coiled-coil domain containing 86)
- TBC1D1 (TBC1 domain family member 1)
- ARID4B (AT-rich interaction domain 4B)
- EML3 (EMAP like 3)
- NREP (neuronal regeneration related protein)
- JUN (Jun proto-oncogene, AP-1 transcription factor subunit)
- SH3BP5 (SH3 domain binding protein 5)
- CLU (clusterin)
- MAPRE3 (microtubule associated protein RP/EB family member 3)
- CALM3 (calmodulin 3)
- LOXL1 (lysyl oxidase like 1)
- CYLD (CYLD lysine 63 deubiquitinase)
- AASS (aminoadipate-semialdehyde synthase)
- FKSG49 (hepatocellular carcinoma-associated antigen HCA25b)
- CPD (carboxypeptidase D)
- INVS (inversin)
- DICER1 (dicer 1, ribonuclease III)
- HOMER2 (homer scaffold protein 2)
- AP2S1 (adaptor related protein complex 2 subunit sigma 1)
- ASRGL1 (asparaginase and isoaspartyl peptidase 1)
- PTK2B (protein tyrosine kinase 2 beta)
- BSPRY (B-box and SPRY domain containing)
- ZNF586 (zinc finger protein 586)
- ATP6V1E1 (ATPase H+ transporting V1 subunit E1)
- KRT4 (keratin 4)
- TAF4 (TATA-box binding protein associated factor 4)

Down-regulated or lower (68):
ABCC6, ABHD5, ACKR4, ACO2, ADAMTS7, ADCK2, AICDA, AIMP2, ALDH6A1, AP3S2, APOOL, ARFIP1, ARFRP1, ARHGAP33, ARID5B, ARTN, ASGR1, ASMT, ATP13A3, ATP6V1C1, ATRX, C2orf72, CALM1, CALU, CAMK2A,
CARMIL1, CASC3, CASP10, CCDC33, CCDC40, CD164, CD8B, CDK10, CIB2, COMMD4, COPB2, CSNK2A1, DBR1, DCAF11, DCPS, DEPDC5, DNAJC16, DRD1, DSP, ELK4, ERG, ERN1, ESRRG, ETHE1, FDFT1,
FKBP4, FMO2, FN3K, FUT6, GABBR2, GM2A, HBB, HOXB8, ITFG1, KCNK5, KLK8, MIR9-1HG, NMT1, PIK3R3, RAP1GAP, SPAG7, TBC1D9, ZNF451

Gene list: CPC019 MCF7 6H-BRD-K50234570-10.0
